Monocrotaline_Hs 766T
Homo sapiens, Harmonizome dataset Tahoe Therapeutics Tahoe 100M Perturbation Atlas

Monocrotaline perturbation in Hs 766T cell line (Tahoe Therapeutics)

Set type: drug perturbation
Association: gene-drug perturbation associations by differential expression of gene following drug perturbation
Measurement: gene expression by RNA-seq

Increased expression (100):
- ALCAM (activated leukocyte cell adhesion molecule)
- GAPDH (glyceraldehyde-3-phosphate dehydrogenase)
- POTEF (POTE ankyrin domain family member F)
- CD55 (CD55 molecule (Cromer blood group))
- UBC (ubiquitin C)
- TMSB4X (thymosin beta 4 X-linked)
- PGK1 (phosphoglycerate kinase 1)
- TPT1 (tumor protein, translationally-controlled 1)
- CTNNA1 (catenin alpha 1)
- COPA (coat protein complex I subunit alpha)
- ATP1B1 (ATPase Na+/K+ transporting subunit beta 1)
- IGF2 (insulin like growth factor 2)
- ITGA6 (integrin subunit alpha 6)
- PICALM (phosphatidylinositol binding clathrin assembly protein)
- MSN (moesin)
- TRIO (trio Rho guanine nucleotide exchange factor)
- CALU (calumenin)
- TBC1D8 (TBC1 domain family member 8)
- ERO1A (endoplasmic reticulum oxidoreductase 1 alpha)
- HSP90AA1 (heat shock protein 90 alpha family class A member 1)
- KRT6A (keratin 6A)
- B2M (beta-2-microglobulin)
- LRRFIP1 (LRR binding FLII interacting protein 1)
- DKK1 (dickkopf Wnt signaling pathway inhibitor 1)
- IQGAP1 (IQ motif containing GTPase activating protein 1)
- ARRDC3 (arrestin domain containing 3)
- CLINT1 (clathrin interactor 1)
- SPINK5 (serine peptidase inhibitor Kazal type 5)
- ITGB1 (integrin subunit beta 1)
- TGM2 (transglutaminase 2)
- LDHA (lactate dehydrogenase A)
- RBM39 (RNA binding motif protein 39)
- KIAA1217 (KIAA1217)
- S100A10 (S100 calcium binding protein A10)
- ACTG1 (actin gamma 1)
- ASPH (aspartate beta-hydroxylase)
- CALM2 (calmodulin 2)
- DOCK5 (dedicator of cytokinesis 5)
- GPRC5A (G protein-coupled receptor class C group 5 member A)
- CAP1 (cyclase associated actin cytoskeleton regulatory protein 1)
- BNIP3L (BCL2 interacting protein 3 like)
- KDM3A (lysine demethylase 3A)
- FNIP1 (folliculin interacting protein 1)
- FOXO1 (forkhead box O1)
- ADAMTS1 (ADAM metallopeptidase with thrombospondin type 1 motif 1)
- LRRFIP2 (LRR binding FLII interacting protein 2)
- PTPRJ (protein tyrosine phosphatase receptor type J)
- TNRC6A (trinucleotide repeat containing adaptor 6A)
- DIS3 (DIS3 exosome endoribonuclease and 3'-5' exoribonuclease)
- USP9X (ubiquitin specific peptidase 9 X-linked)
- SLC12A2 (solute carrier family 12 member 2)
- VCL (vinculin)
- MYOF (myoferlin)
- TES (testin LIM domain protein)
- AKAP9 (A-kinase anchoring protein 9)
- CHCHD2 (coiled-coil-helix-coiled-coil-helix domain containing 2)
- SNX9 (sorting nexin 9)
- SUCO (SUN domain containing ossification factor)
- DDX5 (DEAD-box helicase 5)
- UBA6 (ubiquitin like modifier activating enzyme 6)
- LUZP1 (leucine zipper protein 1)
- YWHAB (tyrosine 3-monooxygenase/tryptophan 5-monooxygenase activation protein beta)
- HSPH1 (heat shock protein family H (Hsp110) member 1)
- PLAT (plasminogen activator, tissue type)
- ENO1 (enolase 1)
- HSD17B2 (hydroxysteroid 17-beta dehydrogenase 2)
- RPS23 (ribosomal protein S23)
- TFG (trafficking from ER to golgi regulator)
- SMG1 (SMG1 nonsense mediated mRNA decay associated PI3K related kinase)
- CUL4B (cullin 4B)
- CSMD2 (CUB and Sushi multiple domains 2)
- CRY1 (cryptochrome circadian regulator 1)
- ITCH (itchy E3 ubiquitin protein ligase)
- PRRC1 (proline rich coiled-coil 1)
- RLIM (ring finger protein, LIM domain interacting)
- SERPINE2 (serpin family E member 2)
- FHIP1A (FHF complex subunit HOOK interacting protein 1A)
- DDAH1 (dimethylarginine dimethylaminohydrolase 1)
- GNAI3 (G protein subunit alpha i3)
- PLK2 (polo like kinase 2)
- SKIC3 (SKI3 subunit of superkiller complex)
- F3 (coagulation factor III, tissue factor)
- EMP1 (epithelial membrane protein 1)
- CCNL1 (cyclin L1)
- MTR (5-methyltetrahydrofolate-homocysteine methyltransferase)
- ARHGAP29 (Rho GTPase activating protein 29)
- DIAPH1 (diaphanous related formin 1)
- PDIA6 (protein disulfide isomerase family A member 6)
- APLP2 (amyloid beta precursor like protein 2)
- OSBPL3 (oxysterol binding protein like 3)
- BZW1 (basic leucine zipper and W2 domains 1)
- SLK (STE20 like kinase)
- SEC23A (SEC23 homolog A, COPII component)
- MAP4K4 (mitogen-activated protein kinase kinase kinase kinase 4)
- MAPKAPK2 (MAPK activated protein kinase 2)
- SCFD1 (sec1 family domain containing 1)
- HERC3 (HECT and RLD domain containing E3 ubiquitin protein ligase 3)
- COG6 (component of oligomeric golgi complex 6)
- FBXW7 (F-box and WD repeat domain containing 7)
- DENND4C (DENN domain containing 4C)

Decreased expression (100):
TMSB10, FLNB, RPS3, NDRG1, RPLP2, RPLP1, LMNA, IL1RAPL1, RPS12, PTMA, RPS19, HSPG2, SULF1, RPS21, ZC3HAV1, MT2A, DDX60L, S100A2, ARL6IP1, RIGI, AHNAK, RPS6, GNAS, RPL37A, MTSS1,
GRB10, RPL36, RPS13, SCD, RPS8, SULF2, SLC25A37, PALM2AKAP2, KCNMA1, S100A9, PRSS23, SIPA1L3, EIF2S2, B4GALT5, HSPA5, RPL37, RPS20, HM13, S100A6, RPL7A, SRRM2, RPS27, RPL12, NF1, H1-0,
YBX1, RAI14, SMYD3, RPL18, LUC7L3, ZEB1, MARCKS, RPL35, RPS29, RACK1, ITGB4, ACTN4, PODXL, MECOM, LGALS1, CDH11, FTL, HNRNPH1, LMO7, PTP4A2, FSCN1, CAVIN1, PLEC, PTK2, MBNL1,
ITGA3, EGFR, RBMS1, RPS27A, ZNFX1, ADAR, ZMYND8, ARHGAP26, GARS1, IFITM3, ASAP1, RPL5, ABI3BP, OXR1, UBE2B, SMCHD1, SEC22A, CNTNAP3, ANKIB1, MEIS2, SERPINE1, HMGA2, SEC61G, KTN1, UTRN
